CPC015 NPC 24H-testosterone-10.0
Homo sapiens, Enrichr library LINCS L1000 Chem Pert

Set type: genes differentially expressed after treatment with a drug or compound
Resource: https://clue.io/

Up-regulated or higher (46):
ABHD2 ADH5 AMZ2 AP3S2 ASRGL1 CBLL1 CCDC22 CCL25 CD40 CD55 CDHR1 COL8A2 CREB1 CTRB2 DCAF10 ECD ERLIN1 ETF1 FASTKD1 GRID2 GYS1 HDGFL3 HSD17B11 IFT81 MAIP1
MAP2K2 MEIS3P1 MTMR7 MVB12B NBR1 NCR3 PATJ PMAIP1 PPARG PPFIBP2 PPP6R1 PTK2B RBM15B RRP8 SLC27A3 SNCA THAP11 TMCO1 UBE2C UBQLN2 VIPAS39

Down-regulated or lower (21):
- CNOT4 (CCR4-NOT transcription complex subunit 4)
- FOLH1 (folate hydrolase 1)
- ZNHIT2 (zinc finger HIT-type containing 2)
- DNAJC9 (DnaJ heat shock protein family (Hsp40) member C9)
- AGER (advanced glycosylation end-product specific receptor)
- ARL1 (ARF like GTPase 1)
- ELOC (elongin C)
- EYA2 (EYA transcriptional coactivator and phosphatase 2)
- PROM1 (prominin 1)
- PIP4K2B (phosphatidylinositol-5-phosphate 4-kinase type 2 beta)
- CALU (calumenin)
- NALF2 (NALCN channel auxiliary factor 2)
- KRIT1 (KRIT1 ankyrin repeat containing)
- CCL5 (C-C motif chemokine ligand 5)
- ZSCAN12 (zinc finger and SCAN domain containing 12)
- EPAS1 (endothelial PAS domain protein 1)
- CD164 (CD164 molecule)
- GORASP2 (golgi reassembly stacking protein 2)
- HTR5A (5-hydroxytryptamine receptor 5A)
- ZNF783 (zinc finger protein 783)
- ARSD (arylsulfatase D)
